# HUNK_knockout_240_GSE14226

Organism: Homo sapiens
Source: Enrichr library Kinase Perturbations from GEO
Set type: genes differentially expressed after knockdown, knockout, mutation or overexpression of the named gene
Resource: http://www.ncbi.nlm.nih.gov/geo/

Up-regulated or higher (300):
ABCA8, ACD, ACP2, ACP3, ACTL7B, AFG1L, AFM, AGBL5, AIRE, AKTIP, ALOX15, ANGEL1, ANKMY2, APBB2, APLP1, ARIH2, ATF7, ATG16L1, ATOSB, ATP5F1D, ATP6AP1, ATP6V0C, ATP6V1B2, AUH, B3GAT3,
B4GALNT1, BAG3, BANP, BCL2L1, BCR, BIN1, BLOC1S4, BLVRB, BOLA1, C11orf96, C19orf53, CACNA1F, CAPN1, CARD19, CARS1, CAVIN1, CAVIN3, CBLN1, CCDC12, CCDC80, CDIPT, CENPB, CERS4, CLCN3, CLDN14,
CLDN9, CLPX, CMC2, CNNM2, COLQ, COPB2, COPE, COPS7B, COX4I1, COX6B1, COX8A, CREBRF, CRYL1, CTF1, D2HGDH, DCTN4, DENND10, DEPDC7, DHRS11, DNAJB4, DNAJC17, DNASE1L1, DNPEP, DPF3, DPP3,
DPP4, DTNBP1, EFNB3, EGFL8, EHD2, ENDOG, ENTPD5, ENTR1, ERCC2, ERP44, EXOSC8, FAAH, FAF1, FARS2, FBRS, FBXO6, FGD3, FITM1, FKBP10, FOXN4, FSTL3, FUCA2, GAK, GDF11, GDF15,
GEMIN7, GJB4, GLRA4, GNG5, GNL1, GOLGA5, GP2, GPCPD1, GPN2, GRAMD2B, GRIN2D, GUCD1, H2BC17, H3C15, HACD3, HDHD3, HIF3A, HIGD1A, HINFP, HM13, HOXA7, HPS3, HS1BP3, HSD17B4, ID3,
IDH3G, IK, IL34, ILRUN, IRF2, ITGAV, JADE1, KCNIP3, KCTD20, KCTD5, KLC4, KLF13, KLF17, KLHL25, KRT83, LACTB, LAMC3, LAMP1, LAMTOR2, LDB2, LDHA, LIPT1, LY96, LYSMD2, MAN2B2,
MANBAL, MAP7, MBD1, MED14, MEP1A, MFN2, MICOS13, MID1, MIF4GD, MLST8, MTCH2, MUC5AC, MUL1, MVB12A, NAPG, NECAB2, NEK7, NEU1, NKIRAS1, NMUR2, NR1D1, NRDC, NUDT14, NUDT16, NUMB,
NUTF2, OSBPL5, OTUD7B, PALS1, PAQR7, PARP16, PC, PCNX1, PCYT1A, PDHB, PDLIM1, PEDS1, PEX6, PGAM1, PGD, PHAF1, PHF13, PHOSPHO2, PIAS3, PIGT, PKHD1L1, PKLR, PKP2, PLEKHF2, PLEKHH3,
PLP2, PNMT, PNPLA2, PNRC1, POFUT1, PPP1R3F, PRELID1, PRKCD, PRKCZ, PRRC1, PTRH1, QPRT, RABL3, RAPGEF3, RBM4, RCAN1, RHBDL1, RING1, RIT1, RMDN1, RMND1, RNASEK, RNF11, RNF141, RNF183,
RNF19B, RORA, RPS18, RTRAF, RUSC1, RWDD2B, SARS1, SCML4, SCN7A, SCYL1, SEC14L2, SEC14L4, SEMA4G, SEMA6D, SERF2, SERTAD1, SETD3, SH2D2A, SH2D3C, SLC12A9, SLC16A4, SLC22A17, SLC25A35, SLC30A1, SLC39A13,
SLC46A2, SLC50A1, SNCB, SNX20, SOCS1, SORBS3, SPSB1, SPTLC1, SRPRA, SSR4, SSU72, STK24, STXBP2, TAFAZZIN, TAX1BP1, TBC1D13, TDP1, THAP11, TKT, TMEM259, TMEM268, TNFRSF4, TOM1, TOMM40L, TPSG1,
TRIM26, TRIP10, TRMT1L, TTC39C, UBL5, UFSP2, UQCRQ, USP19, USP2, VAMP2, VAPB, VCF1, VPS18, VTI1B, WBP1L, WWP1, XPNPEP1, ZBTB2, ZBTB7B, ZDHHC6, ZMAT5, ZNF319, ZNF524, ZNF565, ZNF771

Down-regulated or lower (300):
AANAT, ACACA, ACP1, ADAM12, ADAM21, ADAR, ADGRA3, ANAPC5, ANKRD6, ANKS3, AP5S1, ARPC1A, ARRB2, ARVCF, ASPH, BAZ2A, BCL7B, BCLAF1, BPNT2, C2orf72, CABLES2, CAPRIN2, CBX3, CBY2, CCDC137,
CCDC28A, CCDC77, CD38, CDC20, CDC42SE2, CENPF, CFAP418, CHRNB2, CHTF18, CILK1, CKS1B, CNOT4, CNOT6, COPS4, COQ6, CORO1C, CPSF7, CRB1, CRKL, CRX, CSPG4, CUL3, CWC15, CWC22, CX3CR1,
CXADR, DCLRE1A, DCLRE1B, DDX39B, DDX5, DEK, DENND1A, DGKQ, DHX9, DKK3, DLGAP5, DLK2, DLL1, DNM1L, DNMT3A, DNTTIP2, DRD4, DSN1, DTL, DUSP9, EEF2KMT, EEFSEC, ELK3, EMILIN3, EPHB4,
EPS15L1, ESF1, EXTL2, EXTL3, EZR, FAM76B, FANCA, FANCE, FANCG, FBXO42, FBXW2, FCER1G, FEZ2, FOXM1, FUT7, FXYD4, GALNT4, GATA3, GBP3, GEMIN8, GID4, GNA13, GNAQ, GNAS, GNPDA1,
GNPTAB, GORASP1, GPALPP1, GPR87, GPRC6A, GRK6, GSDMC, GSDME, HACL1, HCLS1, HKDC1, HMGN1, HNRNPA2B1, HNRNPAB, HNRNPK, HS2ST1, HUS1, ICE2, IER2, IFNAR1, IFRD2, IKZF1, IL3RA, ILF3, INSL6,
IRF2BP1, IRF5, JAG2, JMY, JRK, KANK2, KIF11, KIF2C, L2HGDH, LAPTM5, LCAT, LIG3, LINGO1, LPCAT1, LRP5, LUZP1, LY86, LYNX1, MAML1, MAP3K6, MBD4, MED17, MED26, MED29, MFAP3,
MIB2, MPG, MSH2, MTDH, MUM1, MYO19, NEK4, NFIB, NIN, NOC3L, NONO, NPM1, NR2C2, NRF1, NSMAF, NT5C3B, NT5DC3, NTMT1, NUCKS1, NUDT6, NXNL2, ORC6, P2RY6, PARD6G, PARP1,
PAXBP1, PCNX4, PDZK1, PHACTR1, PHC2, PHF8, PHTF1, PHYKPL, PIGN, PIMREG, PITPNB, PKNOX1, PMS2, POLA2, PPP2R2A, PRKACB, PRMT5, PRPS2, PRR12, PSMA4, PSMB9, PSMF1, PTBP2, PTPRG, PWP1,
QSER1, RAB12, RAB13, RAD51AP1, RALGAPA1, RBBP7, RBM10, RBM6, REP15, REPIN1, RND3, RNF41, RPF1, RPS4Y1, RPS6KA2, RTN1, RUVBL1, SAP30BP, SATB1, SCGN, SELENOH, SELPLG, SEMA4F, SERPINA10, SEZ6L2,
SF3B1, SFPQ, SGCB, SLAMF9, SLC12A3, SLC22A5, SLC25A26, SMAD5, SMC5, SMG8, SNAI1, SNW1, SORD, SOX18, SOX5, SPI1, SPRED2, SPRY2, SPTBN1, SRPK2, STARD3NL, STK4, STX17, STXBP4, SUB1,
SUFU, SUMO3, SUN1, SYNRG, TADA3, TAF1D, TARDBP, TBX15, TBXA2R, TCF12, TEF, TERF2, TGFA, TGFBR3, THRAP3, TINF2, TLK2, TMEM109, TMEM119, TMEM245, TNKS2, TNRC18, TOP2A, TSNAX, TSR1,
TTC3, TTK, TUBB4B, TUBGCP5, UBQLN4, UGGT1, UMPS, UNC93B1, UPK2, USP10, VPREB3, VPS26B, VPS33B, WDR86, WIPF1, WIPI1, WWC1, XPO7, YLPM1, YTHDC1, ZBTB12, ZBTB48, ZNF207, ZNF451, ZNF704

Study: GSE14226
